Organism: Homo sapiens
Source: Harmonizome dataset LINCS L1000 CMAP Signatures of Differentially Expressed Genes for Small Molecules
Set type: small molecule perturbation
Association: gene-small molecule associations by differential expression of gene following small molecule perturbation
Measurement: gene expression by L1000 assay

Increased expression (46):
PLAGL1 S100B IRF8 CDKN1A FGB CASP3 HES1 CST6 HSPA1A GPNMB CHGB HSPA6 INSIG1 STMN2 FGG PPP1R13B IER5 SDC2 STAT1 TSC22D3 SQLE IGSF3 BLNK GSN NFKBIA
TAC1 PRSS3 TSPAN13 RGS2 MSMO1 C5 DSTN NOTCH1 PTPRE NFKBIE DNAJB1 1060P11.3 TUBA1A EGR1 HSPA2 SRGN MYO1B CEMIP2 NDRG4 FASN RGS1

Decreased expression (57):
- ADRB2 (adrenoceptor beta 2)
- ANK2 (ankyrin 2)
- BHLHE41 (basic helix-loop-helix family member e41)
- BMP4 (bone morphogenetic protein 4)
- BPHL (biphenyl hydrolase like)
- CAPN2 (calpain 2)
- CAST (calpastatin)
- CD24 (CD24 molecule)
- CKAP4 (cytoskeleton associated protein 4)
- CLU (clusterin)
- CPVL (carboxypeptidase vitellogenic like)
- CRIM1 (cysteine rich transmembrane BMP regulator 1)
- CXCL14 (C-X-C motif chemokine ligand 14)
- DACH1 (dachshund family transcription factor 1)
- DDX3Y (DEAD-box helicase 3 Y-linked)
- DKK1 (dickkopf Wnt signaling pathway inhibitor 1)
- EGFR (epidermal growth factor receptor)
- EIF1AY (eukaryotic translation initiation factor 1A Y-linked)
- EPHA3 (EPH receptor A3)
- EVI2B (ecotropic viral integration site 2B)
- FOSL1 (FOS like 1, AP-1 transcription factor subunit)
- FRZB (frizzled related protein)
- FST (follistatin)
- GATA3 (GATA binding protein 3)
- GLIPR1 (GLI pathogenesis related 1)
- GSAP (gamma-secretase activating protein)
- GZMK (granzyme K)
- HMGA2 (high mobility group AT-hook 2)
- IRS2 (insulin receptor substrate 2)
- JADE2 (jade family PHD finger 2)
- KDM5D (lysine demethylase 5D)
- KRT19 (keratin 19)
- KYNU (kynureninase)
- LTF (lactotransferrin)
- MDK (midkine)
- NAV3 (neuron navigator 3)
- NKX3-1 (NK3 homeobox 1)
- PARP8 (poly(ADP-ribose) polymerase family member 8)
- PLEKHA5 (pleckstrin homology domain containing A5)
- PTGER2 (prostaglandin E receptor 2)
- RAB38 (RAB38, member RAS oncogene family)
- RRS1 (regulator of ribosome synthesis 1)
- SFRP1 (secreted frizzled related protein 1)
- SINHCAF (SIN3-HDAC complex associated factor)
- SLC1A4 (solute carrier family 1 member 4)
- SLIT2 (slit guidance ligand 2)
- SORL1 (sortilin related receptor 1)
- SPRY2 (sprouty RTK signaling antagonist 2)
- STEAP1 (STEAP family member 1)
- SUV39H1 (SUV39H1 histone lysine methyltransferase)
- TACSTD2 (tumor associated calcium signal transducer 2)
- TBX2 (T-box transcription factor 2)
- TLR4 (toll like receptor 4)
- TM4SF1 (transmembrane 4 L six family member 1)
- TPR (translocated promoter region, nuclear basket protein)
- TSPAN8 (tetraspanin 8)
- ZBTB38 (zinc finger and BTB domain containing 38)

Set: BRD-K01436366_XMD-1150_MDAMB231_3_h_3.33_um
